Set: BC-21-EB65_1uM
Species: Homo sapiens
Database: Harmonizome dataset NIBR DRUG-seq U2OS MoA Box Gene Expression Profiles
Description: Dose=1uM, Uridine-5'-Diphosphate, P2Y6 purinoceptor antagonist targeting P2RY6 (Novartis, 6031)
Link: https://pubchem.ncbi.nlm.nih.gov/compound/6031
Set type: drug perturbation
Association: gene-drug perturbation associations by differential expression of gene following drug perturbation
Measurement: gene expression by RNA-seq

Increased expression (55):
- TIMP1 (TIMP metallopeptidase inhibitor 1)
- MT2A (metallothionein 2A)
- APRT (adenine phosphoribosyltransferase)
- OBSL1 (obscurin like cytoskeletal adaptor 1)
- RPL18 (ribosomal protein L18)
- CIB1 (calcium and integrin binding 1)
- LGALS1 (galectin 1)
- TMEM258 (transmembrane protein 258)
- HSPB1 (heat shock protein family B (small) member 1)
- PIH1D1 (PIH1 domain containing 1)
- VGF (VGF nerve growth factor inducible)
- RPS27 (ribosomal protein S27)
- COX5B (cytochrome c oxidase subunit 5B)
- A1BG (alpha-1-B glycoprotein)
- SCO2 (synthesis of cytochrome C oxidase 2)
- TCEA2 (transcription elongation factor A2)
- RPS15 (ribosomal protein S15)
- RPS5 (ribosomal protein S5)
- RPS28 (ribosomal protein S28)
- MAGED2 (MAGE family member D2)
- SSR4 (signal sequence receptor subunit 4)
- PHGDH (phosphoglycerate dehydrogenase)
- TMEM147 (transmembrane protein 147)
- CST3 (cystatin C)
- RPL28 (ribosomal protein L28)
- SDC4 (syndecan 4)
- GNAS (GNAS complex locus)
- MRPL41 (mitochondrial ribosomal protein L41)
- STUB1 (STIP1 homology and U-box containing protein 1)
- CSNK2B (casein kinase 2 beta)
- C12orf57 (chromosome 12 open reading frame 57)
- MT1X (metallothionein 1X)
- RPS18 (ribosomal protein S18)
- UPP1 (uridine phosphorylase 1)
- COX8A (cytochrome c oxidase subunit 8A)
- UBE2C (ubiquitin conjugating enzyme E2 C)
- CKB (creatine kinase B)
- CSRP1 (cysteine and glycine rich protein 1)
- SLC38A10 (solute carrier family 38 member 10)
- C19orf81 (chromosome 19 open reading frame 81)
- LAGE3 (L antigen family member 3)
- IMPDH2 (inosine monophosphate dehydrogenase 2)
- NDUFA3 (NADH:ubiquinone oxidoreductase subunit A3)
- LY6E (lymphocyte antigen 6 family member E)
- NXT1 (nuclear transport factor 2 like export factor 1)
- TUFM (Tu translation elongation factor, mitochondrial)
- CDC20 (cell division cycle 20)
- KRT17 (keratin 17)
- NDUFB4 (NADH:ubiquinone oxidoreductase subunit B4)
- ATOX1 (antioxidant 1 copper chaperone)
- TMEM109 (transmembrane protein 109)
- DNAJC12 (DnaJ heat shock protein family (Hsp40) member C12)
- BLVRB (biliverdin reductase B)
- CIDEC (cell death inducing DFFA like effector c)
- CCDC85B (coiled-coil domain containing 85B)

Decreased expression (47):
- WDR5 (WD repeat domain 5)
- CLPTM1L (CLPTM1 like)
- RHOA (ras homolog family member A)
- SUMO2 (small ubiquitin like modifier 2)
- TUBB6 (tubulin beta 6 class V)
- CAV1 (caveolin 1)
- SELENOT (selenoprotein T)
- DPP8 (dipeptidyl peptidase 8)
- ADIPOR1 (adiponectin receptor 1)
- TPM1 (tropomyosin 1)
- WNT5B (Wnt family member 5B)
- CHMP4C (charged multivesicular body protein 4C)
- TP53RK (TP53 regulating kinase)
- S100A10 (S100 calcium binding protein A10)
- GTF2B (general transcription factor IIB)
- PAAF1 (proteasomal ATPase associated factor 1)
- SMIM29 (small integral membrane protein 29)
- BORCS6 (BLOC-1 related complex subunit 6)
- CXCL14 (C-X-C motif chemokine ligand 14)
- RHEBL1 (RHEB like 1)
- CNBP (CCHC-type zinc finger nucleic acid binding protein)
- EPDR1 (ependymin related 1)
- CPA4 (carboxypeptidase A4)
- RBM3 (RNA binding motif protein 3)
- TBC1D4 (TBC1 domain family member 4)
- RRAGC (Ras related GTP binding C)
- TYMS (thymidylate synthetase)
- CAPN2 (calpain 2)
- GRPEL1 (GrpE like 1, mitochondrial)
- RRP8 (ribosomal RNA processing 8)
- NDRG1 (N-myc downstream regulated 1)
- SEPTIN2 (septin 2)
- GPRC5A (G protein-coupled receptor class C group 5 member A)
- RNF103-CHMP3 (RNF103-CHMP3 readthrough)
- RNF11 (ring finger protein 11)
- PLAGL1 (PLAG1 like zinc finger 1)
- SRP68 (signal recognition particle 68)
- ANLN (anillin, actin binding protein)
- C5orf46 (chromosome 5 open reading frame 46)
- C1orf216 (chromosome 1 open reading frame 216)
- SF3B1 (splicing factor 3b subunit 1)
- PGM1 (phosphoglucomutase 1)
- ANXA8L1 (annexin A8 like 1)
- MZT1 (mitotic spindle organizing protein 1)
- TNNT2 (troponin T2, cardiac type)
- TMPRSS4 (transmembrane serine protease 4)
- VCL (vinculin)
